Organism: Homo sapiens
Source: Enrichr library LINCS L1000 Chem Pert
Set type: genes differentially expressed after treatment with a drug or compound
Resource: https://clue.io/

Up-regulated or higher (136):
TCF12, RASGRP2, NPHP4, HNRNPA3, FYN, DYRK1B, LAP3, KCND2, RASA1, RENBP, IL27RA, BEX4, MT1G, CTAGE1, FGA, SYTL2, NOX4, CTDP1, NPTN, XK, WASHC3, CDC40, DDX31, AASS, PPP1CC,
CD3G, ALDOC, CXCR5, STUM, IL22RA1, MEIS3P1, KRT4, CD8B, TAOK2, XBP1, TALDO1, MAP4K5, ANK1, ACTB, NPM1, NRTN, TBC1D1, CLCNKB, STK38, CYP2C9, IL17RC, TAF4, HBB, KCNMA1, TANC2,
NRIP3, IGKC, ZNF329, CCKAR, CD4, PRKCI, GJB3, KRT84, PLPBP, NR0B1, SLC19A4P, KCNK15, ABCA5, ITGA2B, JUN, PXMP2, NCR3, C11orf71, NPPB, MTMR7, HIC2, CA5BP1, LHCGR, PRCP, KLHL21,
TAF7L, ING1, IBTK, APIP, PPIA, LPCAT4, NQO2, ANKRA2, GRK6, ARSD, IL17RB, C1QA, ATXN2L, EPS8L1, NR0B2, AKIRIN2-AS1, HAVCR1, TNFRSF11B, TGOLN2, ABR, UTP14A, TP53BP1, KAT8, CDKN2A, DPYSL4,
COPS7B, SPAG7, ACAA2, EPHA3, ANKRD10, PIGF, C1QB, ATN1, KDM4A, ADAMTS8, INF2, HOMER2, AKR1C3, PATJ, NFIB, GINS3, CLOCK, PHC1, BBIP1, NBR1, VAPB, ICA1, TMCO1, PPP2R5B, CRBN,
CTRL, PPFIBP2, PSORS1C2, CETN1, EXOG, CCDC59, AKR1A1, TDRD3, NPY, MAP2K2, CCDC6

Down-regulated or lower (142):
ABHD2 ABL1 ACSL5 ADO AFF1 AGTR2 AHNAK AKAP13 ALDH4A1 ANO10 AP5S1 APOC4 ARL1 ASB1 ASGR1 ASGR2 ASMT ASPHD1 ATP6V0A2 ATRX ATXN7L1 AURKA BCAT1 BCLAF1 BLCAP
BRCA2 C2CD2 C2orf68 C8A C9 CABIN1 CALM1 CALR CASP10 CASP2 CASP3 CCDC88A CCL5 CCND3 CD84 CDK2 CDK9 CDSN CENPC CENPS CEP135 CHIC2 CIB2 CLEC5A CLTCL1
CNOT4 COG7 COPB2 CR2 CRLF2 CROCC CRYBB1 CYP1A1 DAXX DCAF6 DENND3 DEPDC5 DHX34 DIAPH1 DKC1 DKFZP547G183 DMAC2L DNAJC4 DNAJC9 DOK4 DRAP1 DSP DST EFCAB14 EIF3K
ELK4 EML3 EPAS1 EXOSC1 FAM163A FASTK FGFR2 FH FOXG1 G3BP2 GABRR2 GATA3 GH1 GLOD4 GOSR1 GPR161 GPRC5B GRB14 HECW1 HFE HLA-DPA1 HMBS HMGCR HNRNPH2 ICA1
ILRUN JADE2 KIFBP LRRC41 MAPKAPK2 MAPKAPK5-AS1 MOG MYL9 NOL3 NRIP1 OSER1 P2RY13 PAK6 PCLAF PCNX4 PIGB PIN1 PMM2 PUM2 QTMAN RAB27A RAB3A RBM15B RPL39L RRP8
RSU1 SBSPON SCAND1 SEC61A2 SHB SLC25A16 SMNDC1 SRC STAT5B TARBP1 TGFBR2 TIMM17B TMEM259 TRAPPC6A VCAN VPS51 YJU2

Gene set: CPC014 VCAP 24H-a-275-10.0
